AB-85-JR73_10uM
Homo sapiens, Harmonizome dataset NIBR DRUG-seq U2OS MoA Box Gene Expression Profiles

Dose=10uM, 4-(3-Pyridin-2-yl)(1H)-pyrazol-4-yl quinoline, TbetaR-I) Inhibitors;Inhibitors of Signal Transduction Pathways;Activin Receptor Like Kinase 5 (ALK5;p38 MAPK Inhibitors targeting TGFBR1, MAPK13 (Novartis, 447966)

Link: https://pubchem.ncbi.nlm.nih.gov/compound/447966
Set type: drug perturbation
Association: gene-drug perturbation associations by differential expression of gene following drug perturbation
Measurement: gene expression by RNA-seq

Increased expression (214):
MMP9, ATP6V0B, HMGA1, TIMP1, KISS1, SAA2, ID3, TNIP1, CCDC85B, NDUFAF8, TMEM147, EIF4EBP1, SNU13, ATP5MC1, SPRR2D, MMP1, NNMT, RANGAP1, TSPO, SERPINA1, SRMS, DUS1L, NME1, LINC02762, SELENOM,
PFN1, MFSD2B, PLEC, SOD2, NFKBIA, FAU, FST, BOP1, GSTO1, SHISA5, TPM2, SAA2-SAA4, METTL26, MMP3, CCNI, GADD45GIP1, MRPL41, ITPA, MAP2K3, GUK1, IL4I1, SSR4, IPO4, SEC61A1, RPL8,
LAYN, ARPC1B, MRPL12, NPM3, RACK1, IL24, EFHD2, CSNK2B, IL32, IFITM3, TGM2, DDX41, PTX3, HGS, BIRC3, MAPKAPK3, PI3, CXCL8, LAMC2, MDH2, TIE1, FKBP1A, HRNR, NDUFB10, IL6,
TSPAN4, RPS5, CIB1, RELB, REX1BD, COTL1, MVP, RPL37A, EIF3C, RPL18A, PRELID1, RPLP2, BIK, CTSC, CUTA, IFITM2, KRT18, LETM2, MT1E, PDZK1IP1, CDC20, TUFM, SCAMP3, POLR2L, EIF5AL1,
CKB, UBA52, AUP1, ID1, POLR2F, PSMB3, TMEM205, CAV1, C4BPB, SAA4, NUDC, ZNF593, MT2A, RPL35A, CCL3, ZNRD2, RPS15, LY6K, SBSN, ETNK2, CD59, TMEM208, TUBA1B, IMP4, AREG,
NFKBIE, AVPI1, OAF, MYDGF, PRDX5, SYTL3, C3, RPL28, NHP2, TIMM13, CYB5R2, PQBP1, FBL, FAHD2B, STOML2, LSM7, COX4I1, SCO2, SSR3, FOSL1, RPL23, PFDN2, IKBKE, POLR2E, FAT3,
PPIF, NAA10, PSME2, SLTM, RPL36, PSMB6, PES1, RPL15, UBC, CD44, PLLP, PSMG3, SMAGP, IRAK1, RBCK1, NDUFS7, PTRH1, CSNK1E, TUBA1C, NDUFB9, RPS9, SCAND1, DMAC1, SDC4, PPAN-P2RY11,
COX6B1, BCL2A1, ERCC1, BEX2, SLC25A19, MYL12A, RPL35, RPS2, PSMB7, COPS6, PPP1R15A, ALPL, STX10, FIS1, NDUFA11, SDF2L1, TMEM109, PSMB5, CEBPD, CD68, PPP1R14B, ENTR1, MRPS34, PLAUR, ADGRE1,
CLEC11A, PSMA7, FES, TM4SF1, ATP5F1B, CENPX, SLC27A5, NEDD4L, NDUFC2, KRTCAP2, FBXW5, GPR176, CTSS, TRIP6

Decreased expression (212):
PMEPA1 CLPTM1L TPM1 KRT17 TMSB4X SERPINE1 TGFBI DNAJB2 KRT75 CRYAB MARCKSL1 S100A10 KRT80 GNAS CCN2 COL1A1 SPARC ANXA8L1 MAGED1 MDK METRNL GLS2 AMIGO2 MFAP2 GSN
LOXL1 PDLIM1 LMCD1 ADGRG1 SMIM29 RHOB CLU TAGLN2 HSPB1 KRT81 ACKR3 RAB11FIP4 SLC12A7 HAPLN1 BMPR2 WNT5B TCP11L1 COL16A1 CLDN4 EDN2 LYPD1 FOXS1 RNF187 NCF2 HR
LOC102724023 ST13 MAGED2 SOX4 EPHB2 SPTB ANXA5 WNT11 SYNPO ZXDB GADD45B MAB21L4 RHOBTB3 HTR1D CALB2 PRAME LOXL4 ENAH CXCL14 FSCN1 CGB8 MN1 BHLHE40 REXO2 PPP1R13L
TAGLN MAP1B L1CAM CGB3 JPT1 CRABP2 PDLIM7 OAT CLIP3 RBP1 CNN3 MMP24 CNN1 SERPINH1 IRF2BP2 MAGED4 NONO USP22 COL5A1 GLIPR2 PDLIM4 TMEM37 FHL2 ALOX5 ABCC3
ANXA10 TUBA4A TNNT1 KRT14 VMP1 DYSF HNRNPA2B1 PRAG1 MYEOV SELENOW NEDD9 CLIC3 CTNNA1 LACTB DDAH2 MYL6 SSC4D CREB3L1 IER3 LITAF FDFT1 PDXK RBM3 TRIM16 JPH3
GNB1 OSBPL10 S100A2 CRIP2 LDLRAD4 AHNAK2 KIF2A FRMD6 ENC1 MRTFA DCBLD1 RHOQ EDIL3 MMP2 PLEK2 ARHGAP31 ERG28 ARFGAP3 GP6 SCX RGS9BP RHOA LRRC37B EEF1A2 POFUT4
SYT17 LIMS1 IGFBP5 RAB15 KRT8 SOCS1 GABARAP TEAD2 CBX1 CDK2AP1 MUC3B FXR1 FYN LRRN1 SMAD7 GRB10 CALM2 ARID3A YPEL5 ADAM19 EPB41L2 GPC4 PCLAF SDC2 FAM219A
ATRX CCNE1 FSTL1 APLP2 C1orf198 PFDN1 IFT54 S1PR3 GALNT2 BIRC7 DNAJB1 LMBR1 TUFT1 HPS4 ARF5 PKIB SLC22A23 PLEKHG4B MCC PTPN9 TP53INP2 C6orf15 SCPEP1 KLHL4 GTF2E2
ZNF572 DKK3 DOCK1 NREP PRICKLE2 LGMN AKIP1 HNRNPD HECTD3 KDM4B STMN1 TINAGL1
